Organism: Homo sapiens
Source: Enrichr library Microbe Perturbations from GEO
Set type: genes differentially expressed after infection
Resource: http://www.ncbi.nlm.nih.gov/geo/

Up-regulated or higher (358):
ADA, ADRM1, AEN, ALDOA, ANKRD19P, ANP32B, ANXA1, ANXA2, ANXA2P2, ARPC2, ARPC3, ATF4, ATOX1, ATP5F1A, ATP5F1B, ATP5ME, ATP5MF, ATP5MG, ATP5MJ, ATP5MK, BACC1, BAG6, BCL2A1, BTAF1, BTF3,
BTN3A1, BTN3A2, CAPNS1, CARD16, CCL2, CCL22, CCL4, CCL5, CCL8, CCT8, CD14, CD3D, CD74, CDC16, CDK5RAP3, CDV3, CEBPZ, CENATAC, CFL1, CHCHD2, CLEC5A, CLK1, COMMD3, COX14, COX4I1,
COX6A1, COX6B1, COX6C, COX7B, COX7C, COXFA4, COXFA4L3, CSNK2B, CST7, CSTA, CSTB, CTSH, CTSL, CUTA, CXCL1, CXCL5, CXCL8, CYAT1, DAD1, DAP3, DCXR, DDB2, DDX60L, DEDD2, DEK,
DHRS3, DYNLT1, EDEM1, EDF1, EEF1B2, EEF1D, EEF1G, EIF1, EIF2A, EIF3CL, EIF3H, EIF3K, EIF3L, EIF4H, EMP3, EPB41L4A-AS1, ERCC5, EVI2A, EXOSC8, FAU, FCER1G, FLNA, FTL, FXYD5, GADD45B,
GAPDH, GARS1, GBP2, GLA, GMFG, GNG5, GNLY, GPX1, GSTK1, GSTO1, GZMB, H2AC18, H2AC19, H2BC12, HBA1, HBB, HCLS1, HERPUD1, HINT1, HLA-A, HLA-B, HLA-C, HLA-DPA1, HLA-DRA, HLA-DRB5,
HLA-E, HLA-F, HSPA5, HSPE1, IARS1, IDO1, IFI30, IFI44, IFI44L, IFITM1, IFITM2, IFITM3, IGHG2, IGKC, IL18RAP, IL1B, IL2RG, IL6, IRF1, IRF7, ISCU, ISG20, JTB, LAMTOR5, LAPTM5,
LDHB, LENG8, LGALS1, LGALS3, LILRA3, LILRB1, LIMD2, LOC100288675, LOC100505584, LOC100507328, LOC285074, LOC399491, LOC440983, LTA4H, MANBA, MARS1, MIR155HG, MIR21, MMP19, MMP9, MT-CO1, MT-CO2, MT-ND4, MT1E, MT1F,
MT1G, MT1H, MT1HL1, MT1X, MT2A, MTCH1, MYL12B, MYL6, NBPF10, NBPF15, NBPF9, NCOA4, NDUFA1, NDUFB4, NDUFS2, NDUFS6, NELL2, NFKBIA, NINJ1, NLRC5, NME1-NME2, NONO, NOP10, NOP53, NOP58,
NPC2, NPIPB5, NSA2, NUP43, NXF1, OAZ1, OST4, OXA1L, PABPC1, PARP12, PFDN5, PGAM1, PHF11, PIK3R5, PILRA, PKD1P1, PKM, PLAAT4, PLAC8, PLAUR, PPBP, PPIA, PRF1, PRKCSH, PRPF3,
PSMA1, PSMA6, PSMB1, PSMB4, PSMB9, PSMC5, PSMC6, PSMD2, PSME1, PSME2, PTMAP5, PTPN6, PTTG1IP, RACK1, RBM6, RCC2, RNASEK, RPL10, RPL10A, RPL11, RPL12, RPL13, RPL14, RPL17, RPL18,
RPL19, RPL22L1, RPL23A, RPL28, RPL29, RPL3, RPL30, RPL32, RPL34, RPL35, RPL36, RPL36AL, RPL4, RPL6, RPL7A, RPL8, RPLP0, RPLP1, RPLP2, RPN2, RPP21, RPS14, RPS14P3, RPS15, RPS16,
RPS17, RPS18, RPS19, RPS26, RPS27L, RPS28, RPS3, RPS5, RPS7, RPS8, RPS9, RPSA, RSRP1, S100A11, S100A12, S100A8, SAT1, SEC13, SEC61B, SEC61G, SELENOK, SH3BGRL3, SLAMF7, SLC25A3, SMIM26,
SNHG1, SNHG12, SNHG32, SNHG6, SNHG8, SNRPD2, SNRPG, SOD1, SQOR, SRP54, SRPRA, SRSF5, SSR2, SSR4, STAT1, STAT4, STAT6, SUSD6, TAF1D, TALDO1, TAP1, TARP, TCIRG1, TGFBI, THEMIS2,
TIMP1, TMEM138, TMEM214, TMEM41B, TMSB4X, TNFAIP2, TNFAIP3, TNFRSF1B, TOMM20, TOMM6, TOMM7, TRBC1, TRGC2, TRIM22, TXN, TYROBP, UBA52, UBB, UBC, UBE2L6, UPP1, UQCRH, UXT, VMP1, WARS1,
WASH2P, WASH7P, WHAMM, XCL2, YARS1, YBX1, ZFAND2A, ZNG1F

Down-regulated or lower (242):
GAL3ST4, TMIGD2, RPL41, USF2, ARF6, SMS, RPL21P19, CALM3, UNG, DUSP6, TMEM123, MRPS6, NACA4P, SHISA5, DOCK8, RASSF3, MEFV, TINAGL1, IL24, STXBP3, LEPROTL1, FAM21D, PTP4A2, MRFAP1, ABLIM1,
COX7A2L, LOC729218, KIAA1191, PARP1, OCIAD2, NOG, OPN3, LCOR, SCAF8, LAPTM4A, SMARCD2, MZT2B, DTWD2, OPHN1, RPL23, SMAP2, TMX3, CRLF3, ITM2A, ZSWIM6, MAP2K1, YWHAG, ADRB2, OLR1, ZNF708,
FBXL3, ZNF721, HNRNPUL1, TPT1, DENND4B, SNW1, LOC642817, LOC100289333, NOTCH2, GTPBP3, NDUFC2, CCND2, TERF2IP, GOLPH3, HACD2, CSDE1, UHRF2, VCAN, BLOC1S2, EOMES, SMA4, CLEC4E, NDRG1, DNAJB6, CTSB,
AP3S1, JUNB, SDCBP, MSN, XRCC2, ZBTB4, BCL11B, ZBTB18, S1PR1, LMNB1, MRFAP1L1, TIMP2, HCG2P7, RTN3, EGR2, SRP14, RAB6A, KLHL2, PTDSS1, ORC6, COLCA1, IER3, KDM2A, BLCAP, SUZ12P1,
DAZAP2, LCP1, VOPP1, PIM1, PFKFB3, JUND, GID8, QNG1, MGC13053, CAP1, LAMP1, EGR1, IRF2BPL, C16orf54, MIR1244-3, ATP6V0E1, SELL, RCBTB2, MMGT1, LOC100508591, SARAF, RNASE6, MT-ND6, APP, LOC100505937,
PHF13, KDELR1, SLC38A2, MRGBP, KLF10, GABBR1, LDHA, MINDY1, PAN3, E2F3, MAP3K1, PRINS, CTDSP2, ACTB, HNRNPA1P10, RPS25, JCHAIN, MANSC1, SEC11A, TAF7, PECR, DMXL2, NAP1L1, AQP3, DENND5A,
PRR11, RPS20, LAMP3, TMEM212, GLTP, VBP1, RPL24, TCTN2, LOC100509635, SNHG29, HNRNPH1, MXD1, WAC-AS1, CNN2, HSPA1A, SNX15, IRF2, ADAMDEC1, TASL, LOC100129550, PIK3AP1, BIRC6, FBXW12, NPTN, LUZP6,
ZFAND6, MRPL44, SLC35D4, CDC42SE1, SSBP3-AS1, EP300-AS1, VNN2, HIF1A, MAZ, INHBA, RPL9, ZNF490, RRN3, HNRNPK, UBQLN2, TNFRSF1A, PRKAR2A, ZDHHC7, ZFP36L1, IFI16, IER2, FTH1P5, MRC1, LYZ, BASP1,
MT-ATP6, SUMO2, GPNMB, CD69, PHAX, CTBP1, MAFB, CTBP1-DT, SGK1, RPL38, RIPOR2, LOC100996255, CDKN1B, ADM, DPYSL2, MALAT1, ABRACL, SETD1B, TMBIM4, SOCS3, DDIT4, DDX5, TRIM65, INHBC, ITM2B,
ZNF528, CDK2AP1, CXCR4, CBX6, LOC100509558, ZNF552, TOP2B, RPS11, SLC25A44, CMKLR2, MAP2K3, RPL21, GIMAP2, SUCO, EEF1A1P9, P2RY8, SLC22A5

Set: Mycobacterium tuberculosis_human_PBMC_GSE16250_microbe:237
Study: GSE16250
